Organism: Homo sapiens
Source: Harmonizome dataset NIBR DRUG-seq U2OS MoA Box Gene Expression Profiles
Set type: drug perturbation
Association: gene-drug perturbation associations by differential expression of gene following drug perturbation
Measurement: gene expression by RNA-seq

Increased expression (1):
DDTL

Decreased expression (1):
- UBAP2 (ubiquitin associated protein 2)

Gene set: DC-99-NQ50_0.1uM
Dose=0.1uM, 4-methyl-2-(2-oxo-3-(4-(trifluoromethyl)benzyl)imidazolidin-1-yl)-N-(pyridin-3-ylmethyl)thiazole-5-carboxamide, SCD inhibitor targeting SCD (Novartis, 25095148)
Link: https://pubchem.ncbi.nlm.nih.gov/compound/25095148
